Choline Chloride-2550 mg/kg in Water-Rat-Liver-3d
Rattus norvegicus, Enrichr library DrugMatrix

Set type: genes differentially expressed in rat or human cells and tissues after a compound
Resource: https://ntp.niehs.nih.gov/drugmatrix/

Up-regulated or higher (296):
Sccpdh, Cyp51, Avpr1a, G6pc1, Tob2, Nedd8, Prodh1, Slco1a1, Slc25a20, Otc, Ubl3, Crmp1, Prkar1a, A2m, Nupr1, Uqcrc2, Uqcrh, Luc7l2, Alas1, Ehhadh, Cdc42ep4, Pnpla2, Fbp1, Nptn, Pgrmc1,
Sult1a1, Klkb1, Pxmp2, Kynu, Depp1, Vdac3, Zfp189, Polg2, Rps5, Eif3h, Esd, Hadhb, Apoe, Tnf, Abcc2, Adhfe1, Serpina10, Sod1, LOC679725, Cyp2c11, Acox1, Gstm1, Cyp2c22, Cyp3a18, Ndfip1,
Fads2, Slc38a2, SULT1C1, Ndufv2, Ube2g2, Rps8, Tardbp, Slc16a1, Ppp2ca, Atp5f1c, Sult2a1, Dmgdh, Gars1, Srsf11, Hnrnpf, Sdc2, Prdx1, Acsl3, Glyatl2, Scn4a, Fgb, Hmgn1, Btg2, Eif4g2, Ctsc,
Cdc42, Nlgn2, Psma2, Asgr1, F10, Cp, Hmgcr, Adamts1, Ugt2b15, Pdk4, Pdlim1, Herpud1, Sult1e1, Hmgcs1, Egfr, Lipc, Psmc5, Parp16, Mtss1, Lypla1, Mal2, Atosa, Kmo, Apcs, Hspe1,
Pgam1, Cyp17a1, Cyp3a23-3a1, Cth, Cyb5a, Serpina3c, Nr1h4, Lrp11, Glod5, Ap2m1, Fgf9, Cyp2j3, Cdkn1a, Ndel1, Atp5po, Alad, Acss2, Slc2a2, Atp5f1a, Acsm2, Nr0b2, Dstn, Fetub, Ip6k2, Klf6,
Ctsl, Rack1, Bzw1, Hsd17b6, Pecr, Gadd45a, Psma4, Sds, Fabp7, Rapgef5, Sar1b, Ldhal1, Hadh, Ndufb7, Popdc2, Acta2, Nipsnap1, Cept1, Bkgd, Mbl1, Gnpnat1, Nfib, Ece1, Maob, Aldh6a1,
Msmo1, Fth1, Lypla2, Vmp1, Hprt1, Cltc, Cyp1a2, As3mt, LOC498277, Selenoi, Lrpprc, Tnfsf12, Minpp1, Gclm, Enc1, Apoa5, Tsc22d3, Timm23, Pcbp1, Atf3, Ssr3, Mmp2, Arl1, Atp1b1, Mat1a,
Rnase4, Srd5a1, Tpt1, Gk, Ace, Pck1, Banf1, Cdc50a, Slc10a1, Fabp1, Pgk1, Carhsp1, Ppp1r3c, Mfsd2a, Bag3, Cyp7a1, Pnrc1, Mapk6, Mtarc2, Ubqln1, Gnmt, Insig2, Nptxr, Nme1, Lactb2,
Tmem14c, Rps3a, Tent2, CES5, Cd302, Gldc, Tat, Aadat, UGT1A6, Idi1, RGD1309362, Aifm1, Retreg1, Cr1l, Slc22a7, Apoa1, Adora3, Snx5, Mrpl27, Gda, Ddx27, Tacr1, Nudt4, Pkdcc, Rdh16,
Glul, Fmo3, Wbp1l, Rnaset2, Rbm39, Dpp4, Kcna2, Tm4sf4, Ces1c, Cpq, Prdx4, Zfp36, Ephx1, Rps17, Igfbp2, Adtrp, Gc, Cox7b, Akr1c14, Lss, Rheb, Pttg1ip, Adi1, Canx, Ivns1abp,
Lmbrd1, Gsta2, Clk4, Decr1, Ifrd1, Icam1, Osbpl9, Srsf5, Acsl4, Pgcka1, Tsku, Rpl32, Upb1, Il6r, Chka, Gclc, Rnf139, Emc3, Ethe1, Rpsa, RGD1564906, Ywhah, Abcb11, Dpyd, Itih3,
Sumo3, Atp5pb, Apoa2, Slc40a1, Ankrd13c, Fahd2a, Npm1, Rps6, Slc38a4, RGD1565889, Tgoln2, Adh4, Zfp354a, Chchd3, Arl8b, Gck, Hmga2, Park7, Gbe1, Enpp3, Cyp2c6

Down-regulated or lower (304):
Stmn1, Snx3, Sparc, Tmem205, Trim28, Bmp1, Psmc2, C1qc, Cpn1, Cops9, Copa, Sf3b2, Swi5, Unc5a, Rpl10a, Asic3, Rida, Cfi, Adprs, Hrg, Acox2, Apoc1, Mrps24, Mpp1, Rcbtb2,
Irf1, Ppa1, Col18a1, Tprg1l, Stap2, Chtopl1, Fbxo9, Alas2, Slc38a3, Rpl6, Smpd1, Alb, Ncln, Akr1a1, C9, Sars1, Hao2, Gstt3, Rps19, Mrps33, Hacd2, Asgr2, Tmem176a, Lamp1, Acads,
Prkd3, Ndufs7, Cyp2a2, Rbis, C3, Sert1, Lrp1, Rpl23, Pigr, Retsat, Atp5mc3, Nr1h3, LOC302085, Rmnd5a, Selenow, Csad, Abcc6, Lias, Cxcl12, Pklr, Rad23b, Ppif, Nomo1, HSD3B, Macrod1,
Slc27a2, Arap1, Dio1, Fads1, Npc2, Cope, Isca2, Plau, Ftcd, Txn1, Ssna1, Baat, Anp32e, Use1, Nap1l4, Tmem256, Psmb7, Med25, Psmg1, Smad5, Furin, Mrps12, RGD1561181, Bri3, Ndufb8,
Ccdc126, Stat2, Mrpl16, C1qa, Uqcc2, Acaa1b, Pccb, Ak3, Mif, Dhtkd1, Sdhd, Stac3, Ttc1, Acy1, Slc19a2, Cyp2e1, Srm, Orm1, Stard10, Selenop, Cox5a, Rps15, Prph, Slc37a4, Ttn,
Rnf10, Msrb1, Zfp36l1, Mgst1, Akr7a3, Dmac1, Plg, Manf, Bola1, Slc25a30, Hsd17b2, Ldha, Acat1, Slc46a1, Tmed7, Atp6v0b, Grhpr, G0s2, Vps25, Gmfg, Pabir1, Rps10, Itih4, Atp6v1f, Cnpy3,
Tyrobp, Rab29, Kmt2b, Ptcd3, Acadvl, Cpt1a, Scarb1, Pole4, Exosc5, Shmt2, Echs1, Pxmp4, Lamtor2, Yipf1, Ibsp, Rexo2, Map2k5, Gadd45gip1, Pgls, Atp5mc1, Arg1, Rarres2, Serpina3m, Abhd14b, Tst,
Agxt2, Scp2, Enpp2, Btbd1, Cxxc5, Slc66a2, Mag, RGD1565157, Tmem223, Micos10, Wbp2, Rps11, Nubp1, Plbd2, Eif2s1, Jade1, Csrp1, Cpb2, Cdo1, Eef2, Napa, Dpys, Ankrd46, Itm2c, Serpind1,
Eif4a1, Dcxr, Cdip1, Fkbp11, Hspa8, Timm10, Mrfap1, Dgat2, R3hdm2, Ppp2r1b, Slc6a13, Srrm2, Pnp, Ugdh, Pon1, Acad8, Gdi2, Mrpl9, Slc22a18, Nrep, Ang, Amfr, Phb2, Hsd3b7, Pdia5,
Atp5mc2, Lage3, Hcfc1r1, Sdhb, Azgp1, Akr1d1, Serpina3n, Dnpep, Psmd4, Mrps23, Haao, Tram1, Smim14, P4hb, Tln1, Nsdhl, Guk1, Amacr, Mrps7, Trappc5, Fasn, Ddc, Sdf4, Xylb, Cavin3,
Cxcl1, Rpl18, Serping1, Gucy1b2, Tmed2, Slc25a10, Selenof, Rpl39, Churc1, Mocs1, Hspa5, Prodh2, C1qbp, Hacl1, Sdf2l1, Acly, Tubb5, Usp5, Grn, Rtl8a, Uso1, Aldh3a2, Pdia3, Slco2b1, Adipor2,
Polr2i, Hal, Mvk, Aox1, Ca3, Osgin1, Egln1, Sephs2, Vtn, Hpn, Tspan12, Gamt, Mpst, Mrpl32, Tubb4b, Pgap6, Bsg, Ndufa5, Acaa2, Selenbp1, Btbd2, Echdc2, C18h18orf32, Cideb, Atp5f1d,
Nit1, Fcna, Pts, Khk
